Organism: Homo sapiens
Source: Enrichr library LINCS L1000 Chem Pert
Set type: genes differentially expressed after treatment with a drug or compound
Resource: https://clue.io/

Up-regulated or higher (138):
H2BC7, FHL2, HECA, LAMB3, AGTPBP1, ASAP2, PIEZO1, CDK7, H2AC6, MYO5A, HLA-DRA, TSPAN4, SERPINF1, KIF20A, DIAPH2, SAT1, AHNAK2, EPS8, PNKP, SOD2, SQSTM1, RELB, MYC, MYBL1, SEC62,
DDAH1, CD55, EIF2S3, CIZ1, SERPINB2, NPC1, H2BC4, PINK1, SNHG32, CD44, RB1CC1, IMPDH2, SOX9, MMP1, KLK10, PI3, KLHL21, SLC6A15, USP3, H1-2, ZNF277, MFAP5, WNT5B, STC1, FCER1G,
H2BC5, TMEM158, CX3CR1, XIST, PDLIM5, NPDC1, CDC42EP3, DNAJB2, FAM171A1, PTX3, PDZK1IP1, NUPR1, POLR1D, NDC80, AHNAK, ZNF91, CD163, KIF14, MARK4, COL9A2, COCH, EIF3D, RPL22, MAPKAPK2, RGS10,
MAFB, KLF5, HLA-DQA1, EGR1, MAFF, EIF4B, EIF3H, CSGALNACT1, NUDT11, TPM1, ETS1, CCL18, H2BC9, SPINK4, CAMLG, ASS1, MMP3, MICAL2, CDK19, MSLN, STX1A, H2AC8, LRRFIP1, TFPI, CSNK2A2,
LTA4H, CYBRD1, PRR15L, MCOLN1, FXR1, H2BC12, NT5E, TPP1, RALGDS, CSGALNACT2, SLC6A14, TRPS1, AKT3, PLA2G2A, H2BC21, OLFM4, CCN2, PTPN2, FNBP1, GAS6, RPL28, H2BC8, LGALS4, PTGS1, CD14,
RARRES1, FCGR1BP, TGFB1I1, H2BC12L, CXCL3, RSL1D1, TFF1, CEBPB, TFPI2, H2BC6, PLK1, CENPE, H3C10

Down-regulated or lower (147):
ATP1B1, MIR9-1HG, S100A4, SPINK2, S100B, MCM6, GINS1, RNF128, SNRPG, CD24, TMEM50B, MEGF9, TSPAN13, RBP1, SEL1L3, IFI44L, VSNL1, BNIP3, ABCG2, IGFBP2, MBP, CDC42, ELOVL6, SCD, SPTSSA,
NQO1, DDX3Y, SRGN, CSRP2, SYNM, MELK, GSTA4, MLLT11, TNS3, PSMD10, AKR1C2, SV2A, TMEM100, PDZK1, KDM5D, UBE2C, PLP1, SPARC, ABAT, RRM2, OPCML, ALDOC, RIT1, SKIC8, TOP2A,
PAH, FABP5, TIAM1, PGK1, OAT, P4HA2, TUBG1, CA2, SELENOT, TUBB2A, DDIT4, CYB5A, TMEM14B, AKR1C1, IDI1, LGALS3BP, SOX2, EGLN3, PTPRZ1, DNAJB1, COX7B, P4HA1, BST2, TRIM16, PGM1,
FABP4, DTL, FEN1, CALB1, AKR1C3, FGFR3, FAM162A, AKR1B10, CD36, MAGED1, UGP2, SLC37A4, RGS2, IDH1, PPP2R1B, SLC5A3, MYLK, MYBL2, PCP4, PIR, LTBP1, SC5D, SLC2A3, SFTPB, ID3,
TIMM8B, POLE2, PDIA6, DHRS11, GSTA1, SFTPA2, ASCL1, PPP1R3C, DPT, ASPA, CETN2, NSL1, MAP7, CLU, NDUFB6, ALDH3A1, QPCT, CDK1, CSTA, IMPA2, PFN2, SST, WWTR1, KCNJ16, HPRT1,
QPRT, PEG10, NUSAP1, TMEM14A, PCOLCE2, ATXN1, ITGAE, TF, HSPA1A, LPL, TCIM, PLIN2, NRCAM, NES, GINS2, NEBL, CCNE2, UBE2A, GPC3, COL5A1, AGT, PRDX3

Gene set: LJP005 A375 24H-buparlisib-10
